BRD-K01578344_-666_HA1E_24.0_h_10.0_um
Homo sapiens, Harmonizome dataset LINCS L1000 CMAP Signatures of Differentially Expressed Genes for Small Molecules

Set type: small molecule perturbation
Association: gene-small molecule associations by differential expression of gene following small molecule perturbation
Measurement: gene expression by L1000 assay

Increased expression (26):
- 1060P11.3
- ADM (adrenomedullin)
- CCND1 (cyclin D1)
- CRIM1 (cysteine rich transmembrane BMP regulator 1)
- FZD7 (frizzled class receptor 7)
- GAL (galanin and GMAP prepropeptide)
- HBB (hemoglobin subunit beta)
- HSP90AB1 (heat shock protein 90 alpha family class B member 1)
- IL1R2 (interleukin 1 receptor type 2)
- KRT14 (keratin 14)
- KRT17 (keratin 17)
- MYO6 (myosin VI)
- MZT2A (mitotic spindle organizing protein 2A)
- NELL2 (neural EGFL like 2)
- NT5DC2 (5'-nucleotidase domain containing 2)
- NTRK2 (neurotrophic receptor tyrosine kinase 2)
- OXTR (oxytocin receptor)
- PROM1 (prominin 1)
- RBP4 (retinol binding protein 4)
- SCUBE2 (signal peptide, CUB domain and EGF like domain containing 2)
- SDC4 (syndecan 4)
- SLC16A3 (solute carrier family 16 member 3)
- SLC39A14 (solute carrier family 39 member 14)
- SOX9 (SRY-box transcription factor 9)
- TXNIP (thioredoxin interacting protein)
- UGCG (UDP-glucose ceramide glucosyltransferase)

Decreased expression (46):
PCP4, POU2AF1, IGHM, ADH5, SOX4, HOPX, ROBO1, IGLJ3, CYCS, S100A8, ZFPM2, CACNA1A, IGKV1-5, CALD1, EIF5, DCN, AKR7A2, PTGDS, IGF1, SFRP4, PLN, C7, ALDH3A1, ADA2, FBLN1,
CHRDL1, LMO2, ID3, PPIC, MSMB, KLK11, TSPAN8, IL1R1, SEL1L3, IGHD, ALDH3A2, CD24, HES1, EHF, TUBB2A, ALDH1A3, MYH11, ADGRG2, NR4A2, ALDH1A1, MNS1
